Gene set: Clioquinol
Species: Homo sapiens
Database: Enrichr library LINCS L1000 Chem Pert Consensus Sigs
Set type: genes differentially expressed after treatment with a drug or compound
Resource: https://maayanlab.cloud/sigcom-lincs/#/Download

Up-regulated or higher (246):
CHI3L1, PPA2, ASNS, GNG10, SMARCD3, TYMS, DTL, COX7B, PXMP2, FLG, EPHB2, RTP4, VPS72, MMP3, FBLN1, PHACTR2, TSEN2, IFI44L, NAV3, MFF, F2R, COL11A1, ASS1, HSPA14, ADNP,
ACAT1, WTAP, RHOBTB3, CD48, SLC24A3, LXN, TFPI2, PSAT1, CTSK, CCNG1, FAP, COMMD3, EPYC, CITED2, CDCP1, ERAP2, NOX4, MX1, METTL5, PLAAT4, LUM, PDGFC, DEGS1, APIP, IFIT1,
PSAP, CASP4, LAPTM4B, RNF167, PCLAF, ALOX5, APBB2, STIMATE, NR0B1, BTG3, VANGL1, HOXD1, TPM4, AGPAT5, C1R, MID1, FIS1, SCNN1A, ANPEP, GCH1, TBC1D9, SLC25A46, GMPR, OSMR, INPP4B,
ITGAV, MEIS2, FEN1, ELF4, TXNDC9, ACTR2, MT1M, IFI44, DEFB1, RWDD1, LRRC15, PRAME, COMMD8, RFX5, STUB1, MCUB, HTR2B, C3, EFEMP1, SULF1, IL18, GZMK, CKLF, PHTF2, GNPTAB,
ZNF43, SEMA3C, COL15A1, SAR1B, RIOX2, ABCG1, SNRPD2, NVL, NXT1, ESR1, GZMA, PTK2, PHYH, MMP13, GNAS, CCR2, CALD1, SMURF2, RARRES2, BIRC2, HLTF, ACVR1, MAMLD1, VTCN1, TOP2B,
LSM6, ADAMTS1, FKBP14, CPB1, TPSAB1, FZD6, GDI2, DSE, PRDX2, HSPA8, FGFR2, ZNF395, PCNA, CHAC1, USP7, PTPN22, CP, SLC30A1, RRM2, LOX, NDUFB5, HBD, TPSB2, MOCOS, EIF2S2,
UCP2, HLA-DPA1, PRKACB, AKAP8L, LMO4, ZNF91, PAFAH1B1, BMI1, PSMA6, ST18, HPSE, TFB2M, SLC38A1, ID1, TOX3, HOXA5, CDH6, APMAP, SNX7, TLK2, CDKN2A, ARPC4, ZNF586, S100A4, ITGBL1,
CFB, AEBP1, YME1L1, TMEM135, CD1E, ATP5F1C, TMEM165, HOXC6, TDO2, NXN, TIAM1, HINT1, MMP1, EVI2A, CDK1, STK39, MUC16, TLR3, GLIPR1, RAI2, POLR3K, SMYD3, NMU, FAH, COBLL1,
CST6, NUAK1, KDELR3, ST3GAL5, PRRX1, FRZB, CLCN4, HDAC9, MAD2L1, PFDN4, CLGN, MUC1, COL10A1, CCNE2, EIF5A, NREP, PHGDH, RTN2, FABP6, NUPR1, TRIB3, CDKN2C, NNMT, MAGEA3, CDC123,
SNRPB2, IL1R1, CXCL11, RAB13, TIMM8B, DCN, DNAJC15, PRKCA, PYCARD, ZFPM2, AXL, ARNT2, DCK, POLR1D, MMP7, ATP5MG, MAGEA6, EHF, HLA-DQB1, TRAF5, ATP9A

Down-regulated or lower (247):
A2M, ABCG2, ABLIM1, ACAA1, ACOX2, ADM, AGTR1, AHNAK, AK4, AKR7A3, ALDOC, ANG, ANO1, ANXA3, AP2A2, APOBEC3A, APOD, APOM, AQP1, AREG, ASCL1, ATF3, ATP1A1, ATP8A1, AZIN1,
BAG3, BAMBI, BASP1, BEX1, BMP2, BNIP3, BNIP3L, BRD2, C5AR1, CA2, CALCA, CALML3, CD36, CD74, CD93, CDH1, CDH5, CDKN1A, CEACAM5, CES1, CGA, CHCHD7, CHRM3, CHST1, CHST7,
CLDN10, COL7A1, COL9A3, CPQ, CRABP1, CRIP1, CSF2RB, CSRP2, CX3CL1, CXCL2, CXCL3, CXCL8, DDAH2, DHCR24, DIO1, DMD, DNAJB2, DSG3, DSP, DUSP6, EFHD1, EFNB2, EIF4B, ERG, ETNPPL,
F12, FABP4, FCGR3B, FCGRT, FGFBP1, FLOT1, FN1, FOS, FXYD6, GAPDH, GCLC, GDPD5, GFOD1, GIPC2, GLDC, GLUL, GOLGA8H, GPATCH8, GPX2, GREB1, GSTP1, HEPH, HERPUD1, HEY1, HLA-A,
HLA-B, HMG20B, HNMT, HS3ST2, HSD17B6, HSP90B1, HSPA5, HSPA6, HYAL1, IER3, IER5, IGFBP2, IGFBP4, IGFBP5, IKZF1, IL17RB, IL1RN, IRF6, JAKMIP2, KDM3A, KIF5C, KLF2, KLF7, KRT14, KRT15,
KRT17, KRT5, KRT6A, KRT6B, KRT8, LDB2, LGMN, LPL, LRP4, LRRFIP1, LYN, LYVE1, MARCKS, METRN, MFHAS1, MGP, MIA, MS4A1, MSRA, MST1, MSX1, MT1X, MTUS1, MYBPC1, NAP1L2,
NEFM, NES, NFE2L1, NPDC1, NTRK2, NUDT9, OAT, OAZ2, OLFM1, OXA1L, OXTR, P2RX5, P4HA1, PACSIN3, PAPSS2, PCDH17, PCSK5, PDLIM1, PEG3, PELI1, PFKFB3, PHLDA1, PILRB, PKP2, PLPP3,
POU2AF1, PRDX1, PROM1, PRR7, PTPRE, PTPRN2, PUF60, PXDN, RAB25, RAMP1, RAPGEF5, RASA4, RASIP1, RFNG, RGL2, RGS5, RNASE1, RSRC2, RSRP1, S100A10, S100A8, S100A9, S1PR1, SAT1, SCML1,
SCRG1, SELENOP, SEMA3G, SERPINA1, SERPINB5, SFRP1, SIRT3, SLC1A1, SLC2A1, SLC2A3, SLC4A4, SLC67A1, SLC75A1, SNX11, SPARCL1, SPINK2, SPINT2, SPRR1B, SPRR3, SQLE, SULT1A1, SWAP70, TAF1D, TBX2, TCF7,
TCF7L1, TFEB, TFF1, TFF3, TFPI, TIE1, TIMM22, TLR4, TMEM176B, TMT1A, TNC, TNS1, TSPAN3, TSPAN8, TSPO, TUBA1A, TUBB2A, VAMP1, VCL, VSNL1, VWF, WFS1
